# CPC012 A549 24H-BRD-K68202742 (trichostatin a)-10.0

Organism: Homo sapiens
Source: Enrichr library LINCS L1000 Chem Pert
Set type: genes differentially expressed after treatment with a drug or compound
Resource: https://clue.io/

Up-regulated or higher (95):
ABCB6, ACAT2, AHCYL2, ALOX5AP, AOX1, APBB2, ARHGAP33, ARSD, ATF7IP, ATN1, BCL7C, BHMT2, BTG1, CBFA2T2, CBX1, CCKBR, CCNA1, CCND2, CDKN2A, CGA, CLASP2, CLCN7, COPZ2, CORO1A, CRH,
CYP2R1, DST, EHD2, EI24, ELP4, EPHB2, EPS8, ETV2, FAM174C, FBXO24, FBXO42, FRS2, GABBR2, GHR, IL6ST, IMPDH1, INPP1, ITGA10, ITGB3, ITSN1, KAT8, KCNF1, LSM14A, MACO1, NFIB,
NOTCH1, NPBWR2, NPEPL1, NPM1, NPY, NR2F6, NRSN2, NRTN, ODR4, P4HA2, PAGR1, PLXNB2, PMEPA1, PMP22, PMPCA, PNLIPRP2, PPFIBP2, PPIA, PPP1R3D, PPP6R1, PSG1, PSG3, PTMA, QKI, RAB5A,
RARB, RASA1, RASGRF1, REEP4, RFPL2, RFX1, RPA1, RREB1, RTN3, ST3GAL6, TAF5, TCP10L3, TM4SF1, VCAM1, WASHC4, WNT7A, WSB2, XK, ZNF586, ZNF862

Down-regulated or lower (118):
- AKT3 (AKT serine/threonine kinase 3)
- CACNA1I (calcium voltage-gated channel subunit alpha1 I)
- APOC4 (apolipoprotein C4)
- BICD2 (BICD cargo adaptor 2)
- NPC1 (NPC intracellular cholesterol transporter 1)
- APBB2 (amyloid beta precursor protein binding family B member 2)
- POP4 (POP4 ribonuclease P/MRP subunit)
- ABCF3 (ATP binding cassette subfamily F member 3)
- CCL5 (C-C motif chemokine ligand 5)
- NOC2L (NOC2 like nucleolar associated transcriptional repressor)
- B3GALT1 (beta-1,3-galactosyltransferase 1)
- DAXX (death domain associated protein)
- EHD1 (EH domain containing 1)
- ATP2C1 (ATPase secretory pathway Ca2+ transporting 1)
- CENPC (centromere protein C)
- AQP8 (aquaporin 8)
- CRB1 (crumbs cell polarity complex component 1)
- AASDHPPT (aminoadipate-semialdehyde dehydrogenase-phosphopantetheinyl transferase)
- CHL1 (cell adhesion molecule L1 like)
- ASCL1 (achaete-scute family bHLH transcription factor 1)
- AMIGO2 (adhesion molecule with Ig like domain 2)
- ARF1 (ARF GTPase 1)
- CTAG2 (cancer/testis antigen 2)
- USP14 (ubiquitin specific peptidase 14)
- CASKIN2 (CASK interacting protein 2)
- BCLAF1 (BCL2 associated transcription factor 1)
- SMNDC1 (survival motor neuron domain containing 1)
- ZSCAN12 (zinc finger and SCAN domain containing 12)
- IL21R (interleukin 21 receptor)
- GNA11 (G protein subunit alpha 11)
- NIPSNAP1 (nipsnap homolog 1)
- GABRR2 (gamma-aminobutyric acid type A receptor subunit rho2)
- EP300 (EP300 lysine acetyltransferase)
- GFPT1 (glutamine--fructose-6-phosphate transaminase 1)
- CAD (carbamoyl-phosphate synthetase 2, aspartate transcarbamylase, and dihydroorotase)
- CHD3 (chromodomain helicase DNA binding protein 3)
- HNRNPH3 (heterogeneous nuclear ribonucleoprotein H3)
- RPP38 (ribonuclease P/MRP subunit p38)
- AIMP2 (aminoacyl tRNA synthetase complex interacting multifunctional protein 2)
- EYA2 (EYA transcriptional coactivator and phosphatase 2)
- RAB27A (RAB27A, member RAS oncogene family)
- DVL2 (dishevelled segment polarity protein 2)
- URI1 (URI1 prefoldin like chaperone)
- FDFT1 (farnesyl-diphosphate farnesyltransferase 1)
- CDKN1C (cyclin dependent kinase inhibitor 1C)
- EHMT1 (euchromatic histone lysine methyltransferase 1)
- BTBD3 (BTB domain containing 3)
- PIGB (phosphatidylinositol glycan anchor biosynthesis class B)
- HEG1 (heart development protein with EGF like domains 1)
- B3GNT3 (UDP-GlcNAc:betaGal beta-1,3-N-acetylglucosaminyltransferase 3)
- ATP6V1D (ATPase H+ transporting V1 subunit D)
- AOPEP (aminopeptidase O (putative))
- FBXO11 (F-box protein 11)
- ATRAID (all-trans retinoic acid induced differentiation factor)
- ZSCAN16 (zinc finger and SCAN domain containing 16)
- GYS1 (glycogen synthase 1)
- ELK4 (ETS transcription factor ELK4)
- DIRAS3 (DIRAS family GTPase 3)
- LINC00574 (long independently transcribed non-coding RNA 574)
- CLN3 (CLN3 lysosomal/endosomal transmembrane protein, battenin)
- CDK1 (cyclin dependent kinase 1)
- RAC2 (Rac family small GTPase 2)
- EXTL3 (exostosin like glycosyltransferase 3)
- CNOT6 (CCR4-NOT transcription complex subunit 6)
- SH3BP5 (SH3 domain binding protein 5)
- ADAMTS9 (ADAM metallopeptidase with thrombospondin type 1 motif 9)
- LINC01565 (long independently transcribed non-coding RNA 1565)
- GDI2 (GDP dissociation inhibitor 2)
- CENPM (centromere protein M)
- CCDC81 (coiled-coil domain containing 81)
- SLC25A46 (solute carrier family 25 member 46)
- APEH (acylaminoacyl-peptide hydrolase)
- TCERG1 (transcription elongation regulator 1)
- ELF4 (E74 like ETS transcription factor 4)
- CCL17 (C-C motif chemokine ligand 17)
- BRCA2 (BRCA2 DNA repair associated)
- BLCAP (BLCAP apoptosis inducing factor)
- CDHR1 (cadherin related family member 1)
- SHB (SH2 domain containing adaptor protein B)
- STAT5B (signal transducer and activator of transcription 5B)
- ZDHHC6 (zDHHC palmitoyltransferase 6)
- BLK (BLK proto-oncogene, Src family tyrosine kinase)
- ARHGAP25 (Rho GTPase activating protein 25)
- APOD (apolipoprotein D)
- KNL1 (kinetochore scaffold 1)
- ADGRE5 (adhesion G protein-coupled receptor E5)
- CHRNA4 (cholinergic receptor nicotinic alpha 4 subunit)
- RPAP1 (RNA polymerase II associated protein 1)
- UBE3B (ubiquitin protein ligase E3B)
- EFNA4 (ephrin A4)
- TOP2A (DNA topoisomerase II alpha)
- CRIPT (CXXC repeat containing interactor of PDZ3 domain)
- CROCCP3 (CROCC pseudogene 3)
- MYO1F (myosin IF)
- XBP1 (X-box binding protein 1)
- CD81 (CD81 molecule)
- EML3 (EMAP like 3)
- NALF2 (NALCN channel auxiliary factor 2)
- ACSBG1 (acyl-CoA synthetase bubblegum family member 1)
- HNRNPH2 (heterogeneous nuclear ribonucleoprotein H2)
- ERGIC3 (ERGIC and golgi 3)
- DENR (density regulated re-initiation and release factor)
- CD6 (CD6 molecule)
- ASH1L (ASH1 like histone lysine methyltransferase)
- CACNB1 (calcium voltage-gated channel auxiliary subunit beta 1)
- EMX1 (empty spiracles homeobox 1)
- WNT6 (Wnt family member 6)
- ASGR2 (asialoglycoprotein receptor 2)
- ZPBP (zona pellucida binding protein)
- AQP1 (aquaporin 1 (Colton blood group))
- EAF2 (ELL associated factor 2)
- KCND3 (potassium voltage-gated channel subfamily D member 3)
- COBLL1 (cordon-bleu WH2 repeat protein like 1)
- CGREF1 (cell growth regulator with EF-hand domain 1)
- TP53BP2 (tumor protein p53 binding protein 2)
- DSP (desmoplakin)
- METTL4 (methyltransferase 4, N6-adenosine)
- PMAIP1 (phorbol-12-myristate-13-acetate-induced protein 1)
